Tranilast_A-172
Homo sapiens, Harmonizome dataset Tahoe Therapeutics Tahoe 100M Perturbation Atlas

Tranilast perturbation in A-172 cell line (Tahoe Therapeutics)

Set type: drug perturbation
Association: gene-drug perturbation associations by differential expression of gene following drug perturbation
Measurement: gene expression by RNA-seq

Increased expression (100):
- IGFBP3 (insulin like growth factor binding protein 3)
- SPARC (secreted protein acidic and cysteine rich)
- ADAMTS6 (ADAM metallopeptidase with thrombospondin type 1 motif 6)
- ZC3HAV1 (zinc finger CCCH-type containing, antiviral 1)
- MEIS2 (Meis homeobox 2)
- IFIT2 (interferon induced protein with tetratricopeptide repeats 2)
- COL8A1 (collagen type VIII alpha 1 chain)
- TMSB10 (thymosin beta 10)
- SEMA5A (semaphorin 5A)
- KCNQ5 (potassium voltage-gated channel subfamily Q member 5)
- LOX (lysyl oxidase)
- THBS2 (thrombospondin 2)
- AHNAK (AHNAK nucleoprotein)
- MED13L (mediator complex subunit 13L)
- DIRAS3 (DIRAS family GTPase 3)
- BHLHE40 (basic helix-loop-helix family member e40)
- TNS3 (tensin 3)
- MSI2 (musashi RNA binding protein 2)
- FN1 (fibronectin 1)
- RSAD2 (radical S-adenosyl methionine domain containing 2)
- FNDC3A (fibronectin type III domain containing 3A)
- SAMD9 (sterile alpha motif domain containing 9)
- ZFP36L1 (ZFP36 like 1 zinc finger CCCH-type)
- TPM1 (tropomyosin 1)
- CRIM1 (cysteine rich transmembrane BMP regulator 1)
- ABI3BP (ABI family member 3 binding protein)
- RPS6KC1 (ribosomal protein S6 kinase C1)
- JAZF1 (JAZF zinc finger 1)
- SOD2 (superoxide dismutase 2)
- PDE4D (phosphodiesterase 4D)
- KDM6A (lysine demethylase 6A)
- FBN1 (fibrillin 1)
- SORBS2 (sorbin and SH3 domain containing 2)
- EGR1 (early growth response 1)
- PLXNA2 (plexin A2)
- VEGFC (vascular endothelial growth factor C)
- ENO2 (enolase 2)
- RASAL2 (RAS protein activator like 2)
- OASL (2'-5'-oligoadenylate synthetase like)
- DCLK2 (doublecortin like kinase 2)
- MRPS6 (mitochondrial ribosomal protein S6)
- WAC (WW domain containing adaptor with coiled-coil)
- B4GALT5 (beta-1,4-galactosyltransferase 5)
- EXT1 (exostosin glycosyltransferase 1)
- ITGA5 (integrin subunit alpha 5)
- PRSS23 (serine protease 23)
- GADD45A (growth arrest and DNA damage inducible alpha)
- ANKRD10 (ankyrin repeat domain 10)
- DKK3 (dickkopf Wnt signaling pathway inhibitor 3)
- SAR1A (secretion associated Ras related GTPase 1A)
- SUCNR1 (succinate receptor 1)
- HSPB1 (heat shock protein family B (small) member 1)
- TUBB (tubulin beta class I)
- SLC8A1 (solute carrier family 8 member A1)
- PMAIP1 (phorbol-12-myristate-13-acetate-induced protein 1)
- IFIT1 (interferon induced protein with tetratricopeptide repeats 1)
- JUN (Jun proto-oncogene, AP-1 transcription factor subunit)
- CDH13 (cadherin 13)
- ABL2 (ABL proto-oncogene 2, non-receptor tyrosine kinase)
- CEP112 (centrosomal protein 112)
- NALF1 (NALCN channel auxiliary factor 1)
- IL1RAPL1 (interleukin 1 receptor accessory protein like 1)
- QKI (QKI, KH domain containing RNA binding)
- WARS1 (tryptophanyl-tRNA synthetase 1)
- FTH1 (ferritin heavy chain 1)
- DYRK1A (dual specificity tyrosine phosphorylation regulated kinase 1A)
- IFITM3 (interferon induced transmembrane protein 3)
- ARL15 (ARF like GTPase 15)
- MAST2 (microtubule associated serine/threonine kinase 2)
- FGF13 (fibroblast growth factor 13)
- UBE2R2 (ubiquitin conjugating enzyme E2 R2)
- EPS8 (EGFR pathway substrate 8, signaling adaptor)
- COPA (coat protein complex I subunit alpha)
- FTL (ferritin light chain)
- SLCO1B3-SLCO1B7 (SLCO1B3-SLCO1B7 readthrough)
- KIRREL1 (kirre like nephrin family adhesion molecule 1)
- PRRX1 (paired related homeobox 1)
- PDE10A (phosphodiesterase 10A)
- RIGI (RNA sensor RIG-I)
- IL7R (interleukin 7 receptor)
- LRRFIP2 (LRR binding FLII interacting protein 2)
- DMD (dystrophin)
- COL4A1 (collagen type IV alpha 1 chain)
- GDI1 (GDP dissociation inhibitor 1)
- TTC3 (tetratricopeptide repeat domain 3)
- PRKD1 (protein kinase D1)
- HERC6 (HECT and RLD domain containing E3 ubiquitin protein ligase family member 6)
- PSME4 (proteasome activator subunit 4)
- GASK1B (golgi associated kinase 1B)
- NR3C2 (nuclear receptor subfamily 3 group C member 2)
- GRB10 (growth factor receptor bound protein 10)
- HYCC1 (hyccin PI4KA lipid kinase complex subunit 1)
- TRA2B (transformer 2 beta homolog)
- USP9X (ubiquitin specific peptidase 9 X-linked)
- MYL6 (myosin light chain 6)
- UCHL1 (ubiquitin C-terminal hydrolase L1)
- BSG (basigin (Ok blood group))
- MAP4K4 (mitogen-activated protein kinase kinase kinase kinase 4)
- NUAK1 (NUAK family kinase 1)
- TFG (trafficking from ER to golgi regulator)

Decreased expression (100):
AKAP12 DCBLD2 GAPDH KCNMA1 PLAT NDRG1 ERRFI1 STC1 RHOBTB3 CD44 MT2A SPTBN1 SQSTM1 FNDC3B FLNB SBF2 MYADM BNIP3L ITGB1 STAT1 SEPTIN9 NAV2 HSP90B1 SIPA1L3 OPTN
LRRFIP1 PPFIBP1 DPYSL2 TRIO ARFGEF3 ACTR2 MYH9 DLG1 CSTB CENPF MDM2 TMSB4X LDHA PRELID2 ANKRD12 BACE2 LOXL2 IQGAP1 HSP90AB1 APP MYO9A ELL2 CANX NUCKS1 ARHGEF10
FAM107B P4HA1 ITGA2 IRF2BP2 HSPA5 WWTR1 SPTAN1 AGPAT5 AGAP1 MYOF SMYD3 RPS2 SETD5 SMG1 SLC22A23 GBE1 VEGFA MYO9B MSN STK10 B2M ANKRD36 TPM3 CRYBG3 AVL9
RNF19A TPM4 SVIL ESYT2 BPTF SCD NGLY1 CLIP2 PTMA KLF7 RBM25 ZNF292 EIF2AK2 S100A6 MTR SLC25A37 GNB4 ANO6 PRRC2C SP3 SEPTIN7 PLOD2 YEATS2 COL3A1 CTSB
